AF-18-FX20_0.01uM
Homo sapiens, Harmonizome dataset NIBR DRUG-seq U2OS MoA Box Gene Expression Profiles

Dose=0.01uM, Etiron, Nitric Oxide Synthase Inhibitors targeting NOS3 (Novartis, 5139)

Link: https://pubchem.ncbi.nlm.nih.gov/compound/5139
Set type: drug perturbation
Association: gene-drug perturbation associations by differential expression of gene following drug perturbation
Measurement: gene expression by RNA-seq

Increased expression (3):
RPL35, RPL18A, RPL41
